# AB-25-NK66_0.01uM

Organism: Homo sapiens
Source: Harmonizome dataset NIBR DRUG-seq U2OS MoA Box Gene Expression Profiles
Set type: drug perturbation
Association: gene-drug perturbation associations by differential expression of gene following drug perturbation
Measurement: gene expression by RNA-seq

Dose=0.01uM, Adh-1, N-cadherin Inhibitor targeting CDH2 (Novartis, 9916058)

Increased expression (4):
RPL28, RPS16, LGALS1, CHCHD5

Decreased expression (3):
PPIC, UBE2J1, WASF2

Link: https://pubchem.ncbi.nlm.nih.gov/compound/9916058
